Organism: Homo sapiens
Source: Enrichr library LINCS L1000 CRISPR KO Consensus Sigs
Set type: genes differentially expressed after knockdown, knockout, mutation or overexpression of the named gene
Resource: https://maayanlab.cloud/sigcom-lincs/#/Download

Up-regulated or higher (238):
TNNC1, ZNF195, SLC12A1, AOC1, IFI27, DAXX, MATN2, UBFD1, CDH16, BBOX1, ABCA8, RNASE1, NPM1, PPIB, HTRA1, SGK1, RPL26L1, SRGN, DOK5, EIF5, NIP7, IFI44, FOXO1, TRAPPC2, PIGP,
ZNF277, MS4A1, TFPI, ESR1, S100A9, RPL36, LXN, MT1X, NCF2, EIF2S3, PAPSS2, BCL2A1, ARPP19, HSD11B2, CD59, ANXA2, CALCRL, MYL12B, CCN1, YPEL5, MT1H, RALA, HCK, RIOK3, COQ10B,
MT2A, TACSTD2, NEDD9, DIO1, RTN2, RSL1D1, TIMM22, FABP5, SSR3, CYP4B1, PTGER4, CAP2, HBP1, PELI1, HERPUD1, TARP, RRAGC, PTPRE, AKIRIN1, ANXA3, DENND1B, CTSS, CAPN3, RASGRP1, KCTD12,
KCNJ15, IGF2BP3, ZMAT3, SMPDL3A, RCBTB2, CAST, MYL1, RGCC, EVI2A, MARCKS, RAB9A, MVP, OGFOD1, ARPC3, CXCL14, WASL, CXCL8, TNFRSF10B, MT1F, PPP1R15A, CYP1B1, MBD2, IFIT3, NEU1, SLC39A8,
CDKN1A, CLEC2B, ISG15, AKAP9, DNAJB9, DNAJB4, RGS10, SP100, SH3BGR, HSPH1, PHLDA1, WLS, KRT5, TBC1D9, SCNM1, BDH2, LPL, RAB8B, LY96, PPP1R16B, SCGB2A1, CSRP2, RRAGD, MCL1, CRABP2,
RRAS2, ENO3, TUBB2A, MAL, CA4, CCN2, CA2, CLIC5, MYBPC1, VNN1, ZNF91, S100A8, TTN, HSPA1A, FTH1, COG7, PEG3, PHLDA2, TNNT1, CRYAB, DKK1, BCAR3, REL, HSPE1, UMOD,
KLF6, SAT1, BASP1, ERAP2, ITGA2, MICB, IFI44L, CYB5R1, ARHGEF3, PYCARD, ANXA1, AHR, ARMCX2, AGTR1, MAFF, CLCA4, GPNMB, INHBA, HSPA6, DUSP11, GADD45A, BANK1, CRK, KRT23, UBE2B,
ZNHIT1, RIPK2, HNMT, CLTB, NPIPB3, MT1HL1, CTSD, CLDN8, ATP6V1F, ATP6V1H, SDCBP, PPBP, MAFB, IFIT1, F2RL1, TLR4, KRT14, IFI6, THBS1, RABGGTB, EGR1, AIF1, RPP14, CRABP1, BMP4,
SLC2A10, DAB2, BACH1, UFM1, DHRS9, TSPAN31, BAMBI, DEFB1, MAP1LC3B, ATP6V1D, LRRC17, NUDT9, OASL, VAMP8, RAB11FIP1, S100A10, MT1E, NR2F2, HOMER1, MYL12A, FGF9, PMAIP1, TNFSF10, SOSTDC1, IL32,
LGALS3, MT1G, GPR137B, IER5, RGS4, ELOB, LAMTOR3, PDZK1IP1, BPHL, CYP1A1, TSPAN1, NFATC3, AQP3

Down-regulated or lower (246):
ACO1, ADA2, AGAP1, AGR2, AKAP7, ALDH2, ALDH3A1, ANP32E, APMAP, APOBEC3B, ARHGEF12, ARID1A, ASNS, ATG4B, ATP6V0E2, AXL, BCL2, BCLAF1, BMI1, BRD3, BTBD3, C1R, C1S, C3, CASC3,
CBX5, CBX7, CCNF, CDC20, CDC25B, CDCA3, CDH1, CEBPA, CENPB, CHAC1, COL15A1, COL1A2, COL4A6, COL6A2, COL9A2, COPS7A, CPB1, CRISPLD2, CST3, CTPS1, CTSZ, CUL4B, CXCL5, DAZAP1, DESI2,
DGAT1, DHCR7, DIPK1A, DLGAP5, DNAJA3, DSTN, EFNB2, EHBP1, EIF1AY, ELN, ELOVL5, ELP1, ENO2, ENTPD6, EPB41L4B, EPHB2, FABP6, FADS1, FADS2, FANCL, FASN, FBLN1, FBLN2, FBXW2, FKBP9,
FOCAD, FOXF1, FOXM1, GABRE, GALNT2, GANAB, GGA1, GLG1, GNA11, GPATCH8, GRIA2, GYG2, HDGF, HGSNAT, HLTF, HMGB1, HMGB3, HMGCS1, HNRNPM, HNRNPR, HP, IDH3B, IGFBP5, IL13RA2, INPP5A,
INSR, ITGA8, ITPR3, JCHAIN, JPT2, KANK1, KANK2, KCNK3, KCNMB1, KDM5D, KIAA0930, KIF18B, KIF1B, KIF20A, KRT19, KRT7, LAMA4, LBR, LGR5, LMNB2, LRFN4, LTBP3, LUC7L3, LUM, MAGEA12,
MAGEA3, MAGEA4, MAGEA6, MAGED1, MAOA, MAP3K4, MAP3K5, MAP7, MAT2A, MCF2L, MELK, METRN, MOCOS, MPRIP, MTCL1, MYB, MYH11, NACC2, NBL1, NCAPD2, NCOA6, NEK2, NEO1, NKX2-2, NMU,
NTS, NUSAP1, ODC1, OLFM4, P4HTM, PBX1, PCNA, PGD, PLCB3, PLCB4, PLK1, PLPP2, PLPP3, PMP22, PNISR, PRC1, PRKCZ, PRPF19, PSIP1, PTBP1, RAD23B, RBPMS, REEP1, REG1A, REG3A,
RERE, RGS5, RPA1, RPS4Y1, RPS6KC1, RRAGA, RRBP1, RXRA, SCD, SDC3, SKP2, SLC22A3, SLC24A3, SLC29A1, SLCO1B3, SMARCA4, SMTN, SNRNP200, SNRNP70, SOCS3, SORL1, SPEN, SPON2, SQLE, SRC,
SREBF2, SRSF1, SRSF7, SSBP2, ST18, SUB1, SUN2, SYNM, TARDBP, TBC1D16, TBL1X, TCF4, TES, TGFBI, TGM2, THYN1, TIMELESS, TIMM17B, TLE2, TLN1, TMX4, TNC, TNS1, TOP2B, TPSAB1,
TPSB2, TRAF5, TRIM28, TSPYL5, TXLNA, UBL4A, UBP1, UGT2B17, UNC13B, UPF3A, VCP, VPS16, VTCN1, VWA1, WWOX, XYLT1, ZBTB18, ZBTB5, ZNF318, ZNF589, ZSCAN18

Gene list: C1ORF56
